Organism: Mus musculus
Source: Enrichr library HDSigDB Mouse 2021
Set type: gene signatures collected for Huntington's disease research
Resource: https://www.hdinhd.org/

Genes (72):
Abca1, Adamts18, Angpt1, Apod, Arhgef7, Armc8, Atad2b, Bag2, Brca1, Cbx4, Cep170, Chdh, Cidea, Cntn6, Col1a2, Col3a1, Col4a5, Col9a3, Crebzf, Elovl2, Etnk1, Gprasp2, Guf1, H2ac4, Habp4,
Ifit3, Il6st, Irf7, Irf9, Kif13a, Lcmt2, Marcks, Meis1, Mri1, Mtrex, Mtrr, Ncor1, Nfe2l3, Nmi, Onecut2, Parp12, Pax6, Pex6, Polr2a, Ppp6r3, Prxl2c, Rbis, Rbm28, Rgs13, Rhpn2,
Rnpep, Rock1, Rtp4, Rufy3, S100b, Samd14, Scn9a, Sfmbt2, Sin3b, Slc45a3, Stat1, Tcerg1, Tjp2, Tm2d2, Tmprss5, Usp18, Usp48, Vim, Xaf1, Xpo4, Zc2hc1a, Zic3

Set: Genes Up-Regulated In Expression In Cerebrum Of 18 Wk R6/1 HD Mice GSE3621
Study: GSE3621
